Organism: Homo sapiens
Source: Harmonizome dataset LINCS L1000 CMAP Chemical Perturbation Consensus Signatures
Set type: small molecule perturbation
Association: gene-small molecule associations by differential expression of gene following small molecule perturbation
Measurement: gene expression by L1000 assay

Increased expression (249):
CLDN5, PCDHB11, USF2, SFXN3, USE1, PACS2, ABHD14A, WSCD1, POGLUT2, PLTP, CCDC106, CFDP1, CYP2A13, NDUFB7, ETFB, FPGS, MPG, CA11, ACAD10, RALGDS, CORO1B, RENBP, SLC10A3, CLSTN3, CDK10,
FARS2, LYRM4, ACADS, PCDHB6, CRTAP, DDAH2, APOA4, FAM3A, SIRT2, KLHDC4, UNC119, TCF25, GSDMD, ERCC1, GPD1, ZNF821, NFKBIL1, PTPN2, EDEM2, LZTR1, RNF122, ASIC4, LIPE, GTPBP8, GFER,
PLCB2, BABAM1, MDK, SLC1A7, ERAL1, PCDHB13, NR1H3, PXDC1, VEGFB, VPS4A, SPAG7, PRMT7, SPX, ATP13A1, SLC38A7, NAGLU, C12orf43, ZFHX2, CXCL14, DNAJC24, POU3F2, SLC7A10, ARPC4, BIN1, GPATCH3,
CCDC57, FANCA, RTL8C, RNF121, JUND, DDX39A, TRIOBP, ERBB2, SLC50A1, EXOC3, PIGT, CIDEC, GJA4, ZNF785, ADAMTSL2, PLXNA3, TAOK2, TULP1, ARID5A, AIP, VPS9D1, TMEM222, KCNIP2, CD2BP2, FIBP,
RPL35A, PGLS, SCAND1, BACE2, CTTN, SLC4A2, ICAM1, DNM1, MLXIPL, SNRNP40, RAB31, MYO7A, OR3A2, RAB13, PNMA1, AVPR1A, AMDHD2, PEX10, DIO3, EBF2, FNDC4, CDKAL1, MMP2, ICOSLG, SEC24C,
GADD45G, FAM32A, KIAA0319L, PHF1, IDH3G, SACK1E, TCEA2, SAMD4A, FBLN2, KCTD7, PCBP4, EGLN2, B4GALT7, ACP2, TM4SF20, OPA3, MXD4, PPP2R1A, PRR7, SLC12A7, ZNF91, BCKDHA, APOL2, BCL7C, VPS51,
ARPC5L, UNC13A, CUEDC2, RIN2, MUTYH, METTL17, ASXL1, BEX1, EMD, DRC8, SURF1, NFKBIA, PRKAG1, MECR, NDUFS7, ETV1, SPATA20, MOSPD3, VASH1, STK11, FAM131A, CDK5, DBH, PARL, CX3CL1,
NAA10, TPSD1, BRMS1, TP53TG5, MINDY1, NPFFR1, AGAP2, REM1, RPL36, ATRAID, NDRG2, SDHAP1, DDX54, ADCY3, NAB2, REX1BD, ZNF787, GPAA1, FASTK, KANK3, GMPPA, STAT6, GPN2, CSPG5, PFDN5,
APLNR, LMX1B, PDCD1, NPDC1, IQCC, ADORA1, AKAP8L, ERCC2, TBCCD1, PUF60, BDH1, HIRIP3, ZNF212, TRAPPC2L, OCEL1, NDUFB2, MAN2B1, PCGF2, FOLR2, RPL11, CAMK1, RHOF, METRN, PHC2, IMPG2,
SMARCD1, APRT, KCNQ1DN, SNCAIP, BCL3, ERF, TRMT1, ALG3, CST3, SLC25A11, CARHSP1, GZMM, ACTMAP, RBM17, CLBA1, WDR13, MACROD1, HYAL2, NES, BEX3, PSMD9, CCL19, CHPF, APOBEC1

Decreased expression (239):
UBE2A, CDK2, PPP1R3C, ANKRD27, API5, PGAP4, RARS1, USP34, ANKS1B, AQR, SMARCA5, HBS1L, SMARCA2, GALNT3, CDH1, JAK2, LNPEP, WNK1, TRIP12, SOCS2, FHOD3, MAP2K4, FNBP1, WNT5B, PTTG1IP,
SLC38A2, IQGAP1, ATRX, WDR26, LRPPRC, DMD, RCL1, LTBP1, SIM2, ADNP, UBE2G1, CCT3, TCP1, ESRP1, MYB, SERTAD2, EPRS1, EHF, DCTD, MAB21L4, PMEL, XPO1, MORC3, SLC45A2, ISOC1,
RFPL3, CASK, HSP90AA1, MLANA, DCT, PROP1, LDB3, FCHSD2, RFPL2, PNOC, TCEA1, SH3BP4, UBXN4, SYPL1, CSE1L, OVGP1, NARS1, ADPGK, RANBP2, NIPBL, TOPORS, ATAD2, RPRD1A, RPL30, RSAD2,
NTNG1, SPDEF, UPF2, PTPN13, GK3, MSH2, KMO, RAB15, LYST, AFF4, SRPK1, ZNF215, ETFA, NCAPD3, SH3BP5, CNOT6, SLC14A1, SLC27A6, TARDBP, HSPH1, BMPR2, BUB1B, PRC1, NCF2, SOS1,
NBR1, ADAR, IKZF3, FXYD3, PSIP1, OAS2, HSPA9, PI15, XRCC5, DMXL1, PUM2, NPTN, MTAP, FYCO1, NSMAF, ATP2C1, TAF4B, KANK1, SAP18, ZNF204P, BNIP2, ARFIP1, SGCD, LARP4B, PRODH,
STK38L, CBX1, FAM20B, CCT2, CYP2J2, PSMD12, ZNF106, NAA50, FMOD, UNC93A, ARPC2, TMED10, TRAPPC10, PIK3R5, TUG1, KHDC4, CCR3, PDE4B, ARHGAP32, TMPO, AP3B2, STK4, PPP2CA, ATP6V1C1, TEX2,
CHRM2, DHX57, SEC63, KLHL9, PGK1, SPAG1, SMC2, CCT8, YWHAZ, SEPTIN2, CBFA2T2, SLC16A10, FOCAD, ERMP1, KDM6A, DDX1, FAM120A, ZC3H13, RAB5B, ZNF638, RBM26, TSGA10, TMEM40, SEMA4A, RHOT1,
STAM, EIF3E, COL8A2, RCOR1, SMCHD1, OGT, MYCBP2, VTCN1, IARS1, EPHB6, NUP133, MAPK1, BECN1, HSPA4, PDE4DIP, CLEC5A, IL23A, FBXL7, ETFDH, NDST4, MEIS2, ASAP1, SLC20A2, ITGAM, FPR2,
SLBP, TM9SF2, IFI16, AMBN, HERC5, MED14, RPS4X, DPYS, CUL4A, NSG1, AKAP17A, CDC37L1, SAMD9, ANAPC1, MYD88, TNFSF8, CAMK1G, ATP10D, FBXW11, INHBA, TUT7, THOC2, TRPM1, STAT1, MIEF1,
JAK1, VLDLR, LECT2, MRPL18, NAA35, GPC5, ITGB1, SLC6A12, CSF3R, BRWD1, NBPF10, MTM1, RAB11A, SIRPB1

Set: BRD-K12862541
